Organism: Homo sapiens
Source: Enrichr library LINCS L1000 Chem Pert
Set type: genes differentially expressed after treatment with a drug or compound
Resource: https://clue.io/

Up-regulated or higher (58):
EPS15, ABCD3, IREB2, CYP1A2, KCND3, DUSP7, ADAP1, XPNPEP1, ASGR2, TADA3, PLEKHH3, AURKA, SMYD3, AHR, AP3D1, IDUA, CDV3, BMP7, DPT, IL17RC, RNF34, KDM4C, ATP2B2, RAP2A, ITSN1,
ZWINT, ARID5B, ALMS1, IER3, ZXDB, IDS, OPCML, INVS, ATP6V0C, ZXDC, KIR3DL1, HSPG2, SPICE1, CD320, APOOL, ANK1, PRPF4, ETF1, TRIM13, NRXN2, KRT5, LIMCH1, GGTLC1, LOC100508797, BRCA2,
SLC5A6, HNRNPH2, ITCH, CCDC25, TBC1D1, ACO2, ALG8, MAP7D3

Down-regulated or lower (47):
- AGXT (alanine--glyoxylate aminotransferase)
- AHCYL2 (adenosylhomocysteinase like 2)
- AKT1 (AKT serine/threonine kinase 1)
- APOC1 (apolipoprotein C1)
- ASMT (acetylserotonin O-methyltransferase)
- ATP6V1D (ATPase H+ transporting V1 subunit D)
- ATP9A (ATPase phospholipid transporting 9A)
- ATXN7L1 (ataxin 7 like 1)
- BBIP1 (BBSome interacting protein 1)
- C10orf95 (chromosome 10 open reading frame 95)
- C3 (complement C3)
- CACNA1I (calcium voltage-gated channel subunit alpha1 I)
- CCDC181 (coiled-coil domain containing 181)
- CD7 (CD7 molecule)
- CDK1 (cyclin dependent kinase 1)
- CDK5RAP3 (CDK5 regulatory subunit associated protein 3)
- CDKN2D (cyclin dependent kinase inhibitor 2D)
- CSNK2A1 (casein kinase 2 alpha 1)
- CUL5 (cullin 5)
- DDR2 (discoidin domain receptor tyrosine kinase 2)
- DICER1 (dicer 1, ribonuclease III)
- DLG3 (discs large MAGUK scaffold protein 3)
- DRAM1 (DNA damage regulated autophagy modulator 1)
- DTNA (dystrobrevin alpha)
- FAM149B1 (family with sequence similarity 149 member B1)
- FAM153A (family with sequence similarity 153 member A)
- GTF2E2 (general transcription factor IIE subunit 2)
- HAVCR1 (hepatitis A virus cellular receptor 1)
- INPP1 (inositol polyphosphate-1-phosphatase)
- KDR (kinase insert domain receptor)
- KXD1 (KxDL motif containing 1)
- MAP2K2 (mitogen-activated protein kinase kinase 2)
- MEIS3P1 (Meis homeobox 3 pseudogene 1)
- MT1G (metallothionein 1G)
- MTMR7 (myotubularin related protein 7)
- MYO10 (myosin X)
- NBR1 (NBR1 autophagy cargo receptor)
- NCR3 (natural cytotoxicity triggering receptor 3)
- NNT (nicotinamide nucleotide transhydrogenase)
- NUBP2 (NUBP iron-sulfur cluster assembly factor 2, cytosolic)
- PIN1P1 (peptidylprolyl cis/trans isomerase, NIMA-interacting 1 pseudogene 1)
- PPP2R5D (protein phosphatase 2 regulatory subunit B'delta)
- PXMP2 (peroxisomal membrane protein 2)
- RFC2 (replication factor C subunit 2)
- RPP38 (ribonuclease P/MRP subunit p38)
- SLC25A5 (solute carrier family 25 member 5)
- SRCAP (Snf2 related CREBBP activator protein)

Set: CPC006 HA1E 24H-l-690,330-10.0
